Organism: Homo sapiens
Source: Enrichr library Sciplex Drug Perturbation Signatures 2025
Set type: genes differentially expressed after treatment with a drug or compound
Resource: https://jaspar.elixir.no/

Up-regulated or higher (497):
CPEB2, SMIM14, RABGAP1L, TBCK, ATXN1, RPS6KB1, SPAG9, MB21D2, MTSS1, NR4A3, OSBPL10, ELAPOR1, N4BP2L2, PPP1R21, RAB5B, MACF1, ATP6V1A, TMED10, TMOD3, GRN, TSG101, OTUD7B, CD2AP, RAP1GDS1, CCDC170,
RAB11FIP1, RPS6KA2, H2BC5, ZNF292, MALRD1, GPR157, BAZ2B, UBE2E2, PRR14L, SIPA1L1, MORC2, FOXK1, RC3H2, RPL23, EVL, EVI5, ASXL2, HUWE1, VANGL1, RBM6, RNASE1, NINL, POLR1D, FOXO3, MYOF,
ANKRD13C, SLC24A3, PTPN21, TPX2, GATAD2B, MORF4L2, RSL24D1, KHDC4, PPP4R3A, LAMP2, TOP6BL, ZBTB43, ARFGEF2, MYB, RPL28, BCAS3, EIF2A, JAK1, CD164, LRRFIP1, UGDH, LMBR1, ZFC3H1, COBL, RALGPS1,
ENSA, DNASE1, BRWD1, BCAS4, RAPGEF2, MAX, WDR47, JAK2, NBEAL1, KDM5A, WWP1, COL5A1, PLEKHA8, LRP1B, PSEN1, XPR1, PCF11, NVL, BCL2L13, ARID2, FYCO1, H2AC6, FTH1, ATXN3, PDCD4,
EXOC6B, TACC1, ARRDC3, RPL10A, GSN, RPLP1, COX6C, RNF149, HSPB1, PKN2, RPL12, NFAT5, PTPN12, SLC39A6, ARMH4, MLXIP, GM2A, FAM222B, NBPF11, LMNA, LONP2, KRT19, NR3C1, AREL1, KLHL24,
SLC7A2, SP3, WDR81, DCAF7, NPEPPS, SEC22A, PAAF1, PIAS1, UBE3C, YWHAZ, GPRC5A, DDB2, USP43, FARP2, PLEKHA6, ROCK2, RPL31, BASP1, ARL6IP1, PRKAG2, CTNND2, ARSG, ASXL1, TRA2A, LGALS3,
ABHD18, BAZ2A, CLU, ITM2C, IGFBP4, TTC6, GGPS1, NEK7, NOS1AP, NBPF12, H2BC15, ELOF1, MINDY2, MAPK1, DHX36, PLD3, NEMF, TUBD1, CTSA, USP8, WDR59, SEZ6L2, H3C4, DSCAM, BOLA1,
STARD13, APOLD1, TFAM, UGGT2, CEMIP2, TNRC6C, TRIP11, GOLM2, ZFYVE1, PCNX1, GLS2, TRIP4, MIDEAS, TOM1L1, PCYOX1, VWA8, KDM5B, SVIL, PUM1, MED13, ITGB4, TAOK3, BBS9, NT5C2, PATJ,
P3H1, ARL15, HSF1, TMEM260, NOP2, NRP1, SBF2, AFF4, CNOT4, TUBA1A, SH3BGRL, SACK1B, LACTB2, SYT10, ZFYVE9, MPHOSPH9, MON2, ATP5MC2, ANK3, CHORDC1, RMND5B, APPBP2, JUP, PUS7, ADNP,
CAMK2D, ELP2, UST, DCDC2, CDC42BPB, LYPD6B, ZC3H14, RALGAPA1, CDK17, PPM1D, AFF1, IRS1, MBTPS1, BRAF, SIPA1L3, IST1, SNX2, RHPN2, FGFR1OP2, HP1BP3, SPTSSB, NIBAN2, SCFD1, ATG4B, DENR,
PARD6B, ERC2, XIAP, ZNF217, PARP6, GSTM3, GRHL2, HDAC8, UBXN2A, MAP2K1, ABHD2, HEATR6, PPP1R10, UFL1, TOB1, ATP5F1E, ANXA7, OSGIN2, DSTYK, NPC1, ATP6V1G1, TXNIP, TBC1D9, VGLL4, ATRN,
IRS2, TUBA1C, EEF1A2, LRIG2, HMCN1, RAB10, NRCAM, NSMCE1, SPATA7, OSBPL9, CAMSAP2, TGIF1, PIK3C2A, GRAMD1A, TXNRD1, ZNF638, CAPZA2, PNPLA8, UBE2H, CDC73, LRRFIP2, FNBP4, ERP29, ITPRID2, TMEM64,
DPP8, SAMD12, GOLPH3L, SGMS1, IGBP1, XPNPEP3, HIF1A, ZNF518A, FAR1, AP1G1, GRID1, NECAB1, PRKAR1A, SRSF4, GOLGB1, MLPH, PRDX1, R3HDM2, CHD6, MPRIP, LLGL2, RC3H1, CASZ1, PSMD5, ETFA,
PIK3R1, SUGP2, AOPEP, ZNF821, LARP4, PTPRF, ZKSCAN1, LARGE1, GIPC1, ULK1, RAB11FIP3, NBEA, UBR4, UBE2B, SHTN1, BABAM2, RARS2, RPS24, RNF115, ESR1, SIAH2, RPL34, ALCAM, PIKFYVE, SFXN2,
CPPED1, PRKRIP1, CSNK1A1, SH3GLB2, SLC15A4, SLC19A2, ERGIC1, BCL2, CCDC88C, POLR2A, PPP6C, SNX14, DGKE, MYLIP, TP53, SNX30, WSB1, GREB1, NCKAP1, FMN1, POLG2, NUFIP2, ADCY9, UBE3D, CDK19,
YIPF4, MYO6, TMEM192, TJP1, FOXN3, NR2F2, STX8, MYCBP2, KIAA0319L, RINT1, ASH1L, CHD8, GSK3B, IGF1R, HELZ, ATOSA, SPTAN1, USP53, SPINT2, ANKRD17, DNAJB6, WDR26, PIK3R3, GATA3, NEDD9,
CDK12, TFAP2C, PIP5K1A, SLC16A6, TOR1AIP2, DSTN, CEP95, BMP2K, CCSER2, MNAT1, COP1, SH3BP5, RPLP0, PPP1R13B, RNASE12, SETD1B, ACYP2, SPPL2A, RPS6KA5, ABCC5, KIAA0586, SNW1, PDE7A, VTI1A, TEX14,
ZBTB4, TMSB10, KIF5B, SDCCAG8, H4C8, CREB3L2, ARSD, SOS1, ITSN2, CHPT1, RDX, RPL39, SLC9A2, PREX1, DCAF5, OCIAD1, METTL2A, CLDN4, ADARB1, GAB2, H2BC8, GDNF, NXNL2, ZMYM5, ACOX1,
MARK3, MAP3K13, BCL9L, SLC39A9, INSR, YLPM1, ERBB3, PPP2R5C, PAWR, EEIG1, MAPK6, CSDE1, OSBPL2, ITPKC, ZMYM2, KAT2B, SERINC3, DIP2A, SQSTM1, KPNA2, ADIPOR2, CDC42SE2, RPS21, MAP2K5, RNFT1,
PAN3, SGCG, TBC1D8, STC1, RANBP10, SENP2, SRP54, TOM1L2, BCL2L1, FUBP1, ADAMTS9, PABPC1, CRABP2, UTRN, CHPF, CCDC32, PDIA3, ADD1, FUT8, ZFAND3, KIF13A, NUCB2

Down-regulated or lower (499):
ABAT, ABCC1, ABHD11, ACACA, ACSL3, ACTN1, ACTN4, ACTR2, ADAMTS19, ADCY1, AGAP1, AGO2, AK1, AKAP1, ANKRD11, ANKRD13D, ANKS1A, ANP32B, APBB2, APRT, ARHGAP11B, ARHGAP26, ARID1B, ARID4B, ASAP2,
ASTN2, ATAD2, ATAD2B, ATE1, ATL3, ATP1B1, ATP2A2, ATP5F1B, ATP6V0D1, BAZ1B, BBX, BICD1, BICDL1, BMERB1, BMP7, BPTF, BRCA1, BRCA2, BRI3BP, BRIP1, BSG, CA12, CACNG4, CADPS2, CALR,
CAMSAP1, CAPN7, CASP8AP2, CBFB, CBL, CBX5, CCDC47, CCDC57, CCM2, CCN5, CCND1, CCNI, CCSER1, CCT3, CDK4, CDK5RAP2, CDK6, CDKAL1, CDT1, CELSR2, CENPP, CHCHD3, CHD4, CHLSN, CLASP1,
CLPTM1, CLSTN2, CMSS1, CNKSR3, COL18A1, CORO1B, COX15, COX4I1, COX5B, COX8A, CPA6, CREBBP, CRIP2, CSE1L, CTCF, CTSD, CTSH, CUL4A, CUTA, CYB561, CYB5B, DDX56, DENND1A, DGKH, DHTKD1,
DIAPH1, DIAPH3, DICER1, DIDO1, DLGAP3, DNAJC1, DNAJC5, DOCK1, DOCK7, DTD1, DTNA, DYNC2I2, ECHS1, ECPAS, EEF1B2, EEF1D, EFNA5, EHBP1, EIF2AK2, EIF3A, EMP2, ENO1, ENOSF1, EPB41L2, EPHA4,
EPHA6, EPRS1, ERBB4, ESD, ESRP1, EZH2, FAM177A1, FANCA, FANCC, FANCI, FASN, FBXL17, FCHSD2, FGF13, FKBP4, FLNA, FOXA1, FREM2, FRMD5, FUS, GAN, GAPDH, GATAD2A, GFRA1, GMPS,
GNA12, GNA14, GNAI3, GNAQ, GNAS, GNGT1, GPBP1, GPC6, GPR137C, GSE1, GTF2I, GTF3C1, H1-10, H2AZ1, H4C3, HCFC1, HDGF, HDLBP, HELLS, HELZ2, HERC4, HM13, HNRNPA1, HNRNPA2B1, HNRNPF,
HNRNPU, HNRNPUL1, HOMER2, HOOK2, HSP90AA1, HSP90AB1, HSPD1, ICMT, IDE, IFI27, IFI6, IFITM3, INPP4B, INTS6, IPO7, IQGAP1, IRAK1, ITGB3BP, JARID2, KIF22, KLHDC4, KMT2A, KNL1, KPNA1, KPNB1,
KRT18, KRT8, KTN1, LDLR, LDLRAD3, LDLRAD4, LGALS12, LGALS3BP, LMAN2, LMNB1, LOC112694756, LONRF2, LRBA, LRIF1, LRP10, LRP8, LY6E, MACROD1, MAGI3, MAN2A1, MAP3K1, MAP3K20, MAP4K3, MAST4, MBNL1,
MCM4, MCM6, MCM7, MCU, MED12L, MED13L, MELK, MGAT5, MGRN1, MKI67, MLEC, MMP16, MREG, MRPS18B, MSI2, MSL2, MTDH, MTHFD1, MTHFD1L, MUSK, MYBL1, MYBL2, MYH10, MYH14, MYO5C,
MYO9B, NAA15, NAALADL2, NALF1, NBAS, NCAPG2, NCKAP5, NCOA2, NDUFAF6, NDUFB11, NDUFS1, NDUFS8, NF1, NFIB, NHP2, NHSL1, NIPSNAP1, NME1, NOP58, NOTCH3, NPAS3, NPDC1, NPM1, NRG3, NRIP1,
NSD2, NSMCE2, NUCKS1, NUDT3, NUP155, NUP210, OAS3, ORAI2, PACS1, PAFAH1B1, PALLD, PARD3, PBRM1, PBX3, PCDH7, PCDHB16, PCED1B, PCLO, PCNT, PDIA6, PDXK, PFN1, PHGDH, PITPNA, PKM,
PKP4, PLCB1, PLXDC2, PLXNA4, PMEPA1, POLA1, POLR1A, POLR2L, POTEF, PPFIA1, PPIB, PPM1H, PPP1R12A, PPP1R12B, PPP3CA, PRAG1, PRC1, PRICKLE2, PRKAR1B, PRKCA, PRKCE, PRKDC, PRRC2B, PSMD8, PTBP1,
PTBP2, PTGES2, PTPN1, PTPRA, PTPRE, PTPRK, PUF60, PUM2, QSER1, RAB33B, RABL6, RACK1, RAD18, RAD51B, RANBP17, RASA2, RASAL2, RBL1, RBM15, REPS1, RERG, REV3L, RFWD3, RNASE3, RNF213,
RNF24, RNGTT, RNPS1, RPL13A, RPL30, RPL32, RPL35A, RPL37A, RPL7A, RPN2, RPRD1A, RPS17, RPS2, RPS6, RRBP1, RREB1, RTN4RL1, RUNX1, S100A13, SAMD1, SAP130, SAPCD2, SCD, SDK1, SEMA3C,
SENP6, SEPTIN11, SEPTIN9, SERBP1, SERINC5, SERPINA3, SF3B1, SFPQ, SHANK2, SHISA9, SIDT1, SIK3, SKA2, SKA3, SLC1A5, SLC25A33, SLC25A5, SLC27A4, SLC35E1, SLC44A1, SLC4A10, SLC4A7, SLC6A14, SLC7A1, SLCO3A1,
SLF1, SMARCC1, SMC1A, SMC4, SMCHD1, SMIM44, SMIM7, SMYD3, SNRNP70, SNRPB, SON, SPC24, SPIDR, SPRED2, SQLE, SREBF2, SRMS, SRPK1, SRPK2, SRRM1, SRRM2, SRSF10, SSR3, ST8SIA4, STAT1,
STK24, STRBP, SUCO, SULF1, SULF2, SYNE2, SYNGR2, SYT12, SYTL2, TACC3, TAF3, TANC2, TBL1X, TCF12, TENM3, TET2, TFF1, TFRC, TGFB2, THBS1, THRB, THSD4, TIAM1, TK1, TLK1,
TMCC1, TMEM150C, TMPO, TMTC2, TOMM40, TOPBP1, TPBG, TPI1, TPM4, TRAP1, TRAPPC9, TRIM28, TRIM37, TRIM44, TRIO, TRPS1, TRRAP, TSC22D2, TTC3, TTF2, TTLL10, TUBA1B, TUBB, TUFM, UBA1,
UBA2, UBE3A, UBTF, UNK, USP7, UVRAG, VDAC2, VMP1, VPS13B, VPS13D, WDHD1, WDR33, WDR45, WWOX, XPO1, XRCC2, XRCC5, XRCC6, ZHX3, ZMYND8, ZNF106, ZNF367, ZNF704, ZNRF1

Set: MCF7 PF-573228 10UM 24H
